# Striatum RNA M44 Module (Floralwhite) PMID26900923

Organism: Homo sapiens
Source: Enrichr library HDSigDB Human 2021
Set type: gene signatures collected for Huntington's disease research
Resource: https://www.hdinhd.org/

Genes (181):
SLC16A10, C1QL3, CMBL, MYH3, STAC2, OTX1, DMRT2, TAFA1, WNT9A, PCSK5, DTL, EMX1, RTN4RL2, ACTL10, MASP1, ZNF697, RAPGEFL1, PRSS23, OVOL2, PKP1, PRDM8, PRSS35, SLC17A7, FEZF2, ADCYAP1,
WNT10A, COL12A1, SATB2, IGFN1, KHDRBS3, TBATA, LINGO1, TMEM145, ARHGAP25, SERPINB9, CLEC18A, GFRA2, CRHBP, TOX, PSRC1, CBLN2, NFIB, FREM1, CCN4, PAMR1, BDNF, ALLC, FXYD7, CDH24, DHCR24,
FBLN2, NTNG2, PGM2L1, PLS3, SERPINB8, OR2AK2, SULF1, SLA, PAPPA2, VEGFD, FAM81A, FAP, CCDC3, CCK, CA3, BMP3, CHRM3, GADD45A, RAI14, FERMT1, TBR1, NPTX1, LSP1, SATB1, HERC6,
TMEM40, NXPH3, MYH1, NPSR1, SMOC2, GRP, AK5, MAPK13, HTR3A, TMEM132C, LAX1, ADAMTSL2, VIP, NTN5, CDSN, MAPK11, HS3ST2, GLT8D2, RXFP1, GOLGA7B, TPM3, NEUROD6, CA10, STX1A, SLC9A4,
CLEC18B, TUBA8, COL5A1, CHRD, C1QTNF1, CAMK1, LYPD6B, STMN1, HKDC1, TMEM178A, GPC4, CLEC18C, RSPO3, LY6G6E, PADI6, CPLX3, SLC30A3, DKKL1, NR4A2, KRT80, FHL2, FRZB, CCN3, GUCY2GP, MYL4,
COL23A1, COL24A1, SEMA4A, NWD2, AP2A2, PRSS22, SSTR3, SEBOX, OSR1, TFAP2D, OTOP2, MYO1H, RSPO2, SERINC2, COL5A2, VXN, TWIST2, GRM2, RTN4R, CCKBR, ADRA2A, ITPRID1, ADAM33, PODN, CORT,
SCUBE1, TMEM132D, PRSS12, COL22A1, MPPED1, SQLE, SLC26A4, ITGA8, SLC25A22, SEPTIN9, NEUROD2, SYT17, UBE2QL1, NHLH1, LMAN1L, NUAK1, BHLHE22, NCALD, BOC, CORO1A, IPCEF1, CD7, CCN2, TNNC1, NMBR,
OLFM1, EFHD2, IL17RA, SSTR2, MEF2C, ZNF296

Study: PMID:26900923
